Set: BRD-A24396574_celastrol_HS578T_24_h_3.33_um
Species: Homo sapiens
Database: Harmonizome dataset LINCS L1000 CMAP Signatures of Differentially Expressed Genes for Small Molecules
Set type: small molecule perturbation
Association: gene-small molecule associations by differential expression of gene following small molecule perturbation
Measurement: gene expression by L1000 assay

Increased expression (202):
FABP1, ARAP2, ITM2A, EPHB2, CD163, RAE1, ZFP36, HSPA4, CXCL8, SIK1, HSPB8, STX3, JUNB, HBEGF, FOSL2, MAFF, RRAGD, IFI27, NEDD4L, GEM, HEY1, NEU1, LCN2, KRT18, DUSP2,
SAT1, GADD45B, H2AC8, MIR22HG, PLA2G2A, HMOX1, HSPH1, PPM1A, IL6, RIOK3, TOB1, NR4A1, ZNF274, SERINC5, ENC1, RYBP, C5AR1, IL18, MCL1, RPL37A, CDK5R1, KDM5B, SIK3, CXCL13, FOS,
KRT13, ZFAND5, HEXIM1, KLHL21, BAZ1A, KDM7A, HRG, GCH1, ERG, CEACAM6, TUFT1, NUDT4, TRIB1, TSPAN7, PELI1, IER3, KLF4, RNF114, DACH1, FABP4, FGL2, DNAJB1, SPR, TMEM100, HES1,
EMX2, CXCL1, PPM1D, PLK2, SFN, S100P, DHRS2, TSPAN13, CHIC2, DNAJA1, EZR, UBXN7, BID, NAA16, H2BC12L, AQP1, CSNK2A2, EGR1, CDC25A, H2BC12, RMND5A, DNAJB4, BAG3, DDIT3, PLBD1,
GNAS, CRABP1, PI3, JMJD6, KLF2, SUCO, CHORDC1, HSPA4L, MICB, ARID4B, IL1R2, ANKRD10, TDO2, ID3, IL10RA, IER2, ATF3, MAFB, HSPA1A, ARIH1, RNMT, RHOB, ACKR3, RRAD, RGS16,
DENND1B, DYRK3, QPRT, EGR3, CD55, RAB29, RGS1, CD200, GABPB1, MTSS1, FCER1G, PMAIP1, CDKN1A, HSPD1, SPINK1, ST7, UGT2B4, CADM1, FOSB, SPRR3, GADD45G, HSPA8, ZNF331, CEACAM1, FCGR1BP,
WASF3, CITED2, UFD1, GNAI1, PPP1R10, SLCO4A1, ASS1, F13A1, FMOD, NCF2, NR4A2, PTGS2, HSPA2, PPP1R15A, PNP, MNDA, S100A8, 1060P11.3, CCDC59, RGS2, HSPE1, MAP1LC3B, OSER1, ODC1, BCL6,
H3C10, H2BC8, SGK1, DNAJB2, SLC2A3, HSPA6, ZNF423, MUC5B, FILIP1L, CD24, MGAM, FCGR3B, RARRES2, KLHL24, S100A9, CCN2, CEBPA, DUSP6, SERPINF1, FBXO11, DUSP1, C21orf91, NR4A3, CACYBP, TLE1,
PTGER4, GDF15

Decreased expression (106):
QDPR, EHBP1, LAMB1, IARS2, CAV1, ERLIN1, GPSM2, EXTL2, EHD2, PLS3, RUVBL1, COL1A2, PNMA2, FBN1, ARMCX2, PON2, NEFH, SUCLG2, SCG5, PTP4A2, ADD3, HLTF, LAPTM4B, SRPX, ADAM9,
TM4SF1, PRKDC, TOP2A, KIF2C, MYOF, SPARC, KIF20A, IFRD2, TSPAN3, EMP3, ICMT, MYBL1, SEL1L3, JPT2, FAM3C, WASHC4, PLK1, AKR1B1, MARCKS, PBK, SERPINE2, TNS3, KRT7, SPOCK1, PFAS,
POSTN, ALCAM, CENPF, PDCD4, CPS1, SNAP25, NRP1, OPN3, HGSNAT, PDLIM2, ABHD2, ASPH, ERLIN2, RRS1, GRB10, RUFY3, WWTR1, FGG, ANXA7, LGALS3BP, PBX1, GABRP, GALNT7, ARHGAP29, NREP,
LAMC1, DDHD2, FLNA, DHCR24, ANPEP, IMPDH2, SCARB2, SEPTIN10, CD59, DAG1, CD151, PTGS1, PRSS23, TP53, CKAP4, MSMO1, EREG, FLNB, PSD3, SMAD3, PEX11A, CEP55, TPCN1, NEK2, HSPG2,
UCHL1, NQO1, LANCL1, TNKS, PDGFC, TMED10
